Gene set: BRD-K04192407
Species: Homo sapiens
Database: Harmonizome dataset LINCS L1000 CMAP Chemical Perturbation Consensus Signatures
Set type: small molecule perturbation
Association: gene-small molecule associations by differential expression of gene following small molecule perturbation
Measurement: gene expression by L1000 assay

Increased expression (206):
HSPB1, ITM2C, PRG2, GAL, FAM117A, UBA52, IL17RA, ELL, MTMR14, RNASE3, MTUS2, SLC15A3, RNF10, PDK2, MYOG, ECHDC2, GPBP1L1, BAG3, KHSRP, MS4A3, PADI2, XKR8, EPS15L1, MAST2, SLC9A1,
LILRA2, FKBP15, CAMK2B, CLC, AZU1, TRAF3IP3, CBX7, CREG1, VAMP1, ZNF335, CRELD2, MYL4, COX6A1, RNF130, ZNF394, SULT4A1, FICD, BBOX1, ABLIM1, SEC14L5, GLA, AJAP1, KLHL21, ABL1, RTL8C,
RIGI, INTS11, TMEM147, NDUFA1, SNRPF, MZB1, PPP1R15A, KLF8, PI4KA, MPO, TNNT2, UQCRH, UAP1L1, DMPK, SAFB2, CEP104, UGT2A3, VWA5A, GIT2, GYPC, POLR2L, MARS1, PLEKHM2, RPS20, IL1RAPL1,
MBOAT7, LY9, RHOH, KBTBD11, CTSG, EIF4EBP1, HYOU1, JOSD1, SDF4, MXI1, CA2, RNASE2, ATP5F1B, SCAMP5, FCER1G, HDHD5, AMPD2, PCBP2, ZC3HAV1, MAP7D3, FMO5, FCN1, MS4A2, UPF1, NOC2L,
JMJD6, DYSF, ATP5MC2, SRPK3, PRDX1, COPA, OLFML2A, VPS8, PLAUR, NDUFS7, CD74, DDX49, SLC1A1, P4HB, GOT1, PTOV1, CACTIN, DNAJA4, QDPR, MFSD12, TMEM184B, TAC3, IGSF1, PLD3, JCHAIN,
ATG13, IFITM3, CRELD1, S100A14, PLVAP, ZNF345, KDM4C, SLC2A3, IL6R, SEL1L3, DBP, SOD1, COPG1, CHRNA1, ASIC3, LZTR1, HIF3A, GGA1, TZMP1, CLK3, EIF3K, CA4, DDX27, BEST2, IFFO1,
AHSA1, MKNK2, ZNF473, HBS1L, PADI4, LDAF1, LTA4H, NEFM, FCGRT, GNAS, EPX, PTPRN, RBMS1, MLEC, PRG3, TSPAN7, NXF1, ALDH2, PCNT, RNF122, ZNF385D, CDR2L, RPLP2, HBEGF, ARMCX1,
PNRC1, SLC17A1, PPP1R10, PBXIP1, AAMP, FABP2, RGS16, DNAJB9, DDOST, MAP2K5, AP2S1, KLHL18, LCK, ATP13A2, HDAC5, CLCN6, RNF123, DAD1, NT5DC2, CHST8, IGHMBP2, PIGR, EIF3L, ATP5ME, OSBPL1A,
TRAF6, KXD1, PRDM14, GALR3, CBX4, MOGAT2

Decreased expression (238):
TMX1, EFNB3, METAP1, FBXO22, IRS1, CBX3, PANK2, CAPZA1, PSMC6, ARFIP1, SMS, COQ3, LYRM1, MRTFB, PGAP1, PRPS2, LSM6, PCNA, CCT6A, DPY19L4, MAD2L1, TMEM106B, P3H4, HADHA, NIPSNAP2,
DNALI1, AKT1, TIMM9, SMAD6, DECR1, ZNF200, PPP1CB, NUDT6, HMGN4, CCT6B, EOGT, ROBO1, TIA1, SEC24B, LCMT2, PTGIS, KLHDC2, NEMF, NCALD, IL1R1, SLC25A32, C17orf75, PTPRU, C5orf15, ACSBG2,
CASP6, AQP6, TASP1, DCPH1, RDH11, NPAS2, HNRNPR, CARD14, NAA50, GMFB, INSL4, TRAPPC13, PRRX1, MED4, ERH, GSDME, ADH5, NUP54, UPK1B, MCTS1, SEMA3C, RMDN1, AMIGO2, C1GALT1C1, MID1,
CRYZ, SMAD2, GNPTAB, ASCC3, PAEP, CETN3, CASP8, CIRBP, GNG10, TBL2, TMA16, C14orf93, PBK, NUP43, BAZ2B, PRKD3, GAPDHS, RANBP17, HPS5, FKBP10, ZNF587, OXCT1, FCN3, RGS17, MPZL2,
MAP4K3, ZBTB20, RTRAF, PPA2, LARP7, HOXA10, DLX6, PPP4R1, PDHA2, SEH1L, FZD6, SERPINB13, DCUN1D1, XPO1, PLA1A, DDB2, CRTAP, LAMC2, PRPS1L1, MICU2, APPBP2, DMAC2L, LAMB3, SEPTIN7, ZFAND1,
DEK, POP4, VCPKMT, TANC2, GPSM2, VBP1, ADCY1, AHR, SLC4A7, GTF3C5, KRT17, FAT2, SRBD1, C1D, DDX4, RBM3, FGF20, OR51E2, SEC23A, METTL9, LY75, NUCKS1, PSMA2, RAD51D, SOHLH2,
EIF4E, SRR, TP53BP1, LALBA, PDCD2, ZNF226, MGAT2, NEDD4L, GAS1, RASSF9, ROPN1B, PLA2R1, SHLD2, FAAP24, AQP5, PAK1IP1, ATP6V0A4, TMEM50A, ANXA4, ARSJ, KATNBL1, UBA3, MSMB, TAS2R13, KLK2,
HS3ST1, DDX52, ACTA2, WARS2, FRAS1, PARP3, SMCP, SIM2, AGFG1, PRKD1, FAT4, MTDH, PRKAR1A, USP22, DCTPP1, PHTF2, TSSK1B, ZPBP, CYRIB, DENR, TRIP13, CBFB, APH1B, VPS13C, TAF2,
ITPA, PCMT1, PDCD10, TSSK2, NTAQ1, LGSN, AFDN-DT, S100A2, YEATS4, PIWIL2, NECAB3, RBMX, IFNG, MOB1A, KIF2A, FASTKD3, GIN1, MTCL2, ELF5, LAPTM4B, PARG, RNF32, SLC38A6, SNW1, MTMR1,
SAV1, S100A4, MPZL1, MANSC1, IL13, ZNF266, ANP32B, CPNE3, AKAP11, POLE2, PRPF40A, DKKL1, BMI1
